CPC001 HA1E 6H-lawsone-10.0
Homo sapiens, Enrichr library LINCS L1000 Chem Pert

Set type: genes differentially expressed after treatment with a drug or compound
Resource: https://clue.io/

Up-regulated or higher (72):
- ABCE1 (ATP binding cassette subfamily E member 1)
- ABHD2 (abhydrolase domain containing 2, acylglycerol lipase)
- ACSF2 (acyl-CoA synthetase family member 2)
- AMDHD2 (amidohydrolase domain containing 2)
- ASRGL1 (asparaginase and isoaspartyl peptidase 1)
- B3GNT1
- BAHCC1 (BAH domain and coiled-coil containing 1)
- BIRC5 (baculoviral IAP repeat containing 5)
- C1orf56 (chromosome 1 open reading frame 56)
- C5 (complement C5)
- CACNA1I (calcium voltage-gated channel subunit alpha1 I)
- CCDC30 (coiled-coil domain containing 30)
- CCL17 (C-C motif chemokine ligand 17)
- CCL25 (C-C motif chemokine ligand 25)
- CHST5 (carbohydrate sulfotransferase 5)
- CNTN1 (contactin 1)
- DTX2 (deltex E3 ubiquitin ligase 2)
- DYNLT3 (dynein light chain Tctex-type 3)
- EBNA1BP2 (EBNA1 binding protein 2)
- EIF3M (eukaryotic translation initiation factor 3 subunit M)
- ENSA (endosulfine alpha)
- FAM234B (family with sequence similarity 234 member B)
- FBXO7 (F-box protein 7)
- FRZB (frizzled related protein)
- GDI2 (GDP dissociation inhibitor 2)
- HNRNPDL (heterogeneous nuclear ribonucleoprotein D like)
- HTR5A (5-hydroxytryptamine receptor 5A)
- HUS1 (HUS1 checkpoint clamp component)
- IFNW1 (interferon omega 1)
- ITGA2B (integrin subunit alpha 2b)
- KCNK5 (potassium two pore domain channel subfamily K member 5)
- KCNQ3 (potassium voltage-gated channel subfamily Q member 3)
- KIF22 (kinesin family member 22)
- KLHL26 (kelch like family member 26)
- KRT5 (keratin 5)
- L1CAM (L1 cell adhesion molecule)
- LOX (lysyl oxidase)
- MNAT1 (MNAT1 component of CDK activating kinase)
- MTCL1 (microtubule crosslinking factor 1)
- NR0B1 (nuclear receptor subfamily 0 group B member 1)
- NR0B2 (nuclear receptor subfamily 0 group B member 2)
- OR10J1 (olfactory receptor family 10 subfamily J member 1)
- PLP1 (proteolipid protein 1)
- PLS3 (plastin 3)
- PLSCR2 (phospholipid scramblase 2)
- PLXDC1 (plexin domain containing 1)
- PLXNA1 (plexin A1)
- PODXL (podocalyxin like)
- PPP1R14B (protein phosphatase 1 regulatory inhibitor subunit 14B)
- PPP2R5D (protein phosphatase 2 regulatory subunit B'delta)
- PRB1 (proline rich protein BstNI subfamily 1)
- RFPL2 (ret finger protein like 2)
- RFX1 (regulatory factor X1)
- RNASEH2A (ribonuclease H2 subunit A)
- RPA2 (replication protein A2)
- RPL31 (ribosomal protein L31)
- RRAGA (Ras related GTP binding A)
- SEC63 (SEC63 protein translocation regulator)
- SLC29A1 (solute carrier family 29 member 1 (Augustine blood group))
- SLC38A7 (solute carrier family 38 member 7)
- SNAPC3 (small nuclear RNA activating complex polypeptide 3)
- SPINK2 (serine peptidase inhibitor Kazal type 2)
- SPPL2B (signal peptide peptidase like 2B)
- SQLE (squalene epoxidase)
- SRC (SRC proto-oncogene, non-receptor tyrosine kinase)
- SRGN (serglycin)
- TBC1D1 (TBC1 domain family member 1)
- TG (thyroglobulin)
- TM4SF1 (transmembrane 4 L six family member 1)
- USP19 (ubiquitin specific peptidase 19)
- WASHC3 (WASH complex subunit 3)
- ZNF821 (zinc finger protein 821)

Down-regulated or lower (29):
ABCC8, ACRV1, ACTL8, AKR1C1, APRT, ARID3B, BABAM2, BNC2, BOP1, CALCRL, CALM1, CAPRIN1, CASKIN2, CD33, CEP104, CEP85, DR1, DYRK1A, EFCAB11, EPB41L1, FAM149A, FBXO38, GCAT, GRN, NMT1,
PPP1R17, SGCB, TLCD3A, YME1L1
